Organism: Homo sapiens
Source: Harmonizome dataset LINCS L1000 CMAP CRISPR Knockout Consensus Signatures
Set type: gene perturbation
Association: gene-gene associations by differential expression of gene A following perturbation of gene B
Measurement: gene expression by L1000 assay

Increased expression (250):
CXCL14, DNAJA3, FGFR3, SSBP2, TFPI, GJA1, SELENOP, S100A7, COL3A1, OLFM1, DHFR, HEY1, SERPINA1, HELLS, A2M, DPYD, DMD, COL1A2, LIG1, S100A2, PLK1, IMPA2, PGAM1, KIF20A, ASF1B,
SPARC, SLC6A8, FABP7, NRGN, LY6E, GATM, CRIP2, ICMT, TYRP1, SPINK5, FASN, PKM, FBP1, CDCA4, TWIST1, FANCG, MCM2, ADORA2B, TMT1A, ENO1, AK4, ARID4A, ATP1A1, EIF5A, PLPBP,
AQP1, LAPTM5, WNT5A, CCNF, CYP2B6, KRT5, HNRNPA3, PPP1R3C, LMNB1, GRAMD1C, NANOG, CGA, LRRC17, FSTL1, MPZL2, EPAS1, ALPL, SDC1, TFDP1, PRKD3, UNG, ASH2L, MTHFD1, RNASEH2A, SUB1,
POLE2, PRKACA, ISOC1, SCD, HPGD, CFI, FOXM1, SRC, HDAC6, SRM, SDC2, IGSF3, CLDN10, PLS3, KAZN, HADHA, ITIH2, CX3CL1, HBB, F3, B3GNT1, PNMA2, SLC37A4, THY1, NEIL3,
SREBF1, CDC42EP4, DIRAS3, PTPRN2, DAPK1, XRCC6, FBL, SNX5, FARP1, TMEM45A, DCXR, IL17RB, KRT17, STEAP3, COPS7A, LOX, BIRC5, CA2, AUTS2, PBX1, IFRD2, ALB, IMPDH2, FTO, CALR,
SLC2A4RG, NRN1, MCM5, TPI1, SMARCA1, ACAT2, AQP3, HNRNPD, GARS1, GINS1, NR2F1, PIP4K2B, CNR1, YWHAE, HPF1, CDC7, COLEC12, SIRT3, KIF11, PARP16, HSD17B2, ENG, CCT5, SEC14L1, ABCD3,
ADISSP, PRIM1, ZMYM3, LRIG1, RMI1, HABP2, KIF18B, UBE2E3, TMEM109, FAM234B, MYBL2, GOT2, PFKL, DNASE1L3, HNRNPK, RFC2, ARHGDIB, FOXG1, CHN1, SHMT1, NUDT21, MCM3, LMO3, ANPEP, ADCY3,
GPC3, TNFSF10, NPTX2, CFH, TROAP, ALDOA, CDCA3, SPAG16, NCAPG2, NONO, SPRR1B, SERPINA6, PSIP1, COL6A1, GUCY1A1, MECOM, SDHA, NAP1L4, SET, RPS4Y1, TSPAN3, TUBB2A, DLK1, KRT1, CDC25B,
PCOLCE, TRMT5, NUCKS1, DDR2, LTBP1, GINS2, CYP26A1, EPRS1, CCDC47, NUSAP1, LAPTM4B, CA9, BHMT, RUVBL1, OPHN1, SERPINB3, NPY1R, HILPDA, RXRA, JAG2, PTPRZ1, KLHDC3, TPBG, MST1, TOP2A,
U2AF1, ID1, RGL1, SERBP1, UBL4A, CBX1, NHERF1, SLC35E2B, EHD2, RGS5, SERPINB4, HAMP, PRKDC, TUBG1, IDH2, AHSG, SHOX2, PITX1, TK1, UQCRC1, KRT23, DHRS11, DKC1, RRM1, NID1

Decreased expression (247):
HSPA1A, CXCL8, INHBA, ASNS, CD55, GALNT3, BIK, LCN2, CHAC1, LSM5, PALLD, CDKN1A, APOD, IRS2, TNFAIP3, ASS1, TPD52L1, INPP4B, ATF3, KLHL24, CRYAB, PERP, CYP1B1, DDIT3, HTATIP2,
S100P, CCL20, CXCL5, GALC, ABHD4, GADD45A, SLC38A1, GATA6, EPCAM, TIPARP, SFRP4, NEU1, MAP7, PPP1R15A, EGR1, JMJD1C, S100A11, FIS1, TGM2, SLC19A2, ANXA3, CALB1, RELB, LXN, CXCL1,
VAMP8, IFI27, DSP, TENT5A, CXCL13, PTP4A1, DNAJB2, LAMC2, KYNU, MICAL2, HMOX1, BTG1, YPEL5, QPCT, GPRC5A, ISG20, ODC1, KLK11, DEPTOR, CHGB, POLDIP2, KRT19, CEBPG, IFRD1, IFT20,
RRAGD, VEGFA, NAMPT, LRP4, BAZ2B, SMURF2, MAP1LC3B, IL1B, HTR2B, PENK, SNAP25, H2BC12, SERPINB1, SOX4, CYBA, FOSL2, TARP, SPOCK1, PYCARD, DUSP10, STC2, IL6, S100A10, TMEM135, TAX1BP3,
KRT18, GCNT3, MT1X, STK26, GULP1, C3orf52, DNAJB1, CEMIP, BUD31, NR4A2, ALDH1A1, PHLDA2, ZBED2, G0S2, AKAP9, PCP4, LCK, CHIC2, AMDHD2, BTG2, TP53I3, SLC31A2, SH3YL1, CFD, CSTA,
PMAIP1, RBM47, GOLT1B, SIK1, DMTF1, RPS27L, JUNB, CD3D, CHRDL1, SERPINB2, PFDN4, H2AC6, RHOB, BAG2, CTH, SSX1, PHYH, ARL4A, PTGER4, MYO5A, CUX1, PARP8, GREM1, OFD1, MIR22HG,
ICAM1, CMAHP, OGA, TNFSF9, PSEN1, MLLT11, NKG7, CCN2, REG1A, H2BC5, WDR45, P4HA2, ATF7IP, HSPB8, PLAU, ADAMTS1, CHMP4A, GAS6, ADRB2, FTH1, KDM6A, HSD17B12, OSR2, SVIL, TM7SF2,
TUFT1, NUPR1, LTBP2, NR0B1, RTCA, KRT81, SULF1, FHL2, SC5D, UPP1, GEM, SLC3A2, TAC1, NRCAM, VGLL4, CCNG2, TGFA, MFAP5, GPNMB, CNOT4, ZBTB10, TAP1, ARMCX1, BCL2A1, KPNA4,
NPC2, RRAGC, SLC2A6, LGALS8, HSPH1, TPP2, SQSTM1, PREPL, ZNHIT1, CHD7, TFF1, SLC18A1, PXDC1, ZNF394, TGIF1, DUSP5, LBH, AREG, GPR137B, FOSB, CST1, CXCL2, GBA1LP, CCN3, CRISPLD2,
TAGLN, HEBP2, AMOTL2, CLDN7, ANKRD12, CCNA2, MRPL33, TPSAB1, SLC30A1, IRS1, SPON2, SMPDL3A, SERINC5, SLC12A2, ERCC5, ADAMTS5, KMT5B, LEF1, RAB9A, LIMK2, TES, PRPF18

Gene list: ALG13
ALG13, UDP-N-acetylglucosaminyltransferase subunit. The protein encoded by this gene is a subunit of a bipartite UDP-N-acetylglucosamine transferase. It heterodimerizes with asparagine-linked glycosylation 14 homolog to form a functional UDP-GlcNAc glycosyltransferase that catalyzes the second sugar addition of the highly conserved oligosaccharide precursor in endoplasmic reticulum N-linked glycosylation. Multiple transcript variants encoding different isoforms have been found for this gene. [provided by RefSeq, Dec 2009] (NCBI Entrez Gene Database, 79868)
Link: https://ncbi.nlm.nih.gov/gene/79868
